Organism: Mus musculus
Source: BioGRID ORCS
Library: Murine lentiviral gRNA library (version 1) (CRISPRn, knockout, Cas9)
Format: Pool, phenotype screen
Genes scored: 19138
Analysis: MaGeCK
Hit criterion: Score.3 (FDR) < 0.25
Study: Villegas F (2019), PMID 30595499

Hits (18):
- Flcn (folliculin): MaGeCK Score 3.11e-16
- Tsc1 (TSC complex subunit 1): MaGeCK Score 4.99e-16
- Ptpn11 (protein tyrosine phosphatase, non-receptor type 11): MaGeCK Score 2.16e-15
- Lamtor4 (late endosomal/lysosomal adaptor, MAPK and MTOR activator 4): MaGeCK Score 3.24e-12
- Lamtor2 (late endosomal/lysosomal adaptor, MAPK and MTOR activator 2): MaGeCK Score 3.11e-11
- Tcf7l1 (transcription factor 7 like 1 (T cell specific, HMG box)): MaGeCK Score 5.4e-10
- Apc (APC, WNT signaling pathway regulator): MaGeCK Score 1.19e-09
- Grb2 (growth factor receptor bound protein 2): MaGeCK Score 1.13e-08
- Socs3 (suppressor of cytokine signaling 3): MaGeCK Score 1.84e-08
- Trp53 (transformation related protein 53): MaGeCK Score 7.1e-08
- Tsc2 (TSC complex subunit 2): MaGeCK Score 2.29e-07
- Tfe3 (transcription factor E3): MaGeCK Score 6.48e-07
- Lamtor5 (late endosomal/lysosomal adaptor, MAPK and MTOR activator 5): MaGeCK Score 6.95e-06
- Rragc (Ras-related GTP binding C): MaGeCK Score 8.19e-06
- Ptbp3 (polypyrimidine tract binding protein 3): MaGeCK Score 1.43e-05
- Tmem127 (transmembrane protein 127): MaGeCK Score 5.89e-05
- Erlin1 (ER lipid raft associated 1): MaGeCK Score 8.13e-05
- Eed (embryonic ectoderm development): MaGeCK Score 0.000123

Screen: Regulators of differentiation in RGd2 ES, Differentiation conditions (absence of 2i)
authors used the presence of GFP-tagged Rex1 (a self-renewing ESC reporter) to screen for genes whose loss prevented differentiation
Cells: RGd2 ES (Mouse Embryonic Stem Cell)
Setup: Timecourse, 3 Days, Differentiation conditions (absence of 2i)
Phenotype: protein/peptide accumulation
